Organism: Homo sapiens
Source: Enrichr library LINCS L1000 Chem Pert
Set type: genes differentially expressed after treatment with a drug or compound
Resource: https://clue.io/

Up-regulated or higher (111):
- ABHD6 (abhydrolase domain containing 6, acylglycerol lipase)
- ACTL7A (actin like 7A)
- AKAP13 (A-kinase anchoring protein 13)
- ANK1 (ankyrin 1)
- AOX1 (aldehyde oxidase 1)
- AP2B1 (adaptor related protein complex 2 subunit beta 1)
- APOOL (apolipoprotein O like)
- ARMC6 (armadillo repeat containing 6)
- ATP1B1 (ATPase Na+/K+ transporting subunit beta 1)
- ATXN2L (ataxin 2 like)
- BNIP3 (BCL2 interacting protein 3)
- BTF3P11 (basic transcription factor 3 pseudogene 11)
- CALY (calcyon neuron specific vesicular protein)
- CAPG (capping actin protein, gelsolin like)
- CEP76 (centrosomal protein 76)
- CMAS (cytidine monophosphate N-acetylneuraminic acid synthetase)
- CNOT1 (CCR4-NOT transcription complex subunit 1)
- CPD (carboxypeptidase D)
- CRTAP (cartilage associated protein)
- CTNNAL1 (catenin alpha like 1)
- CXCR5 (C-X-C motif chemokine receptor 5)
- CYP2A7P1 (cytochrome P450 family 2 subfamily A member 7 pseudogene 1)
- CYP2E1 (cytochrome P450 family 2 subfamily E member 1)
- DEFB1 (defensin beta 1)
- DHX38 (DEAH-box helicase 38)
- DNMT1 (DNA methyltransferase 1)
- DTX2 (deltex E3 ubiquitin ligase 2)
- DYNC1LI2 (dynein cytoplasmic 1 light intermediate chain 2)
- ENDOU (endonuclease, poly(U) specific)
- EPS8 (EGFR pathway substrate 8, signaling adaptor)
- ETS1 (ETS proto-oncogene 1, transcription factor)
- FZD9 (frizzled class receptor 9)
- GGTLC1 (gamma-glutamyltransferase light chain 1)
- GNAT1 (G protein subunit alpha transducin 1)
- GUF1 (GTP binding elongation factor GUF1)
- H2BC8 (H2B clustered histone 8)
- HAVCR1 (hepatitis A virus cellular receptor 1)
- HUNK (hormonally up-regulated Neu-associated kinase)
- HUS1 (HUS1 checkpoint clamp component)
- ID4 (inhibitor of DNA binding 4)
- IDUA (alpha-L-iduronidase)
- IGFALS (insulin like growth factor binding protein acid labile subunit)
- IGHMBP2 (immunoglobulin mu DNA binding protein 2)
- IMPG1 (interphotoreceptor matrix proteoglycan 1)
- INO80B (INO80 complex subunit B)
- INPP5B (inositol polyphosphate-5-phosphatase B)
- IPO7 (importin 7)
- IREB2 (iron responsive element binding protein 2)
- ITFG1 (integrin alpha FG-GAP repeat containing 1)
- ITGA2B (integrin subunit alpha 2b)
- ITGA7 (integrin subunit alpha 7)
- ITGB1BP1 (integrin subunit beta 1 binding protein 1)
- ITIH4 (inter-alpha-trypsin inhibitor heavy chain 4)
- KAT7 (lysine acetyltransferase 7)
- KAT8 (lysine acetyltransferase 8)
- KAZN (kazrin, periplakin interacting protein)
- KBTBD2 (kelch repeat and BTB domain containing 2)
- KDM4A (lysine demethylase 4A)
- KHDRBS3 (KH RNA binding domain containing, signal transduction associated 3)
- KIAA0894
- KLHL26 (kelch like family member 26)
- KRT5 (keratin 5)
- LDLRAP1 (low density lipoprotein receptor adaptor protein 1)
- LMO4 (LIM domain only 4)
- LRTM1 (leucine rich repeat transmembrane protein 1)
- MAB21L1 (mab-21 like 1)
- MAPRE3 (microtubule associated protein RP/EB family member 3)
- NOP14-AS1 (NOP14 antisense RNA 1)
- NOX4 (NADPH oxidase 4)
- NPBWR2 (neuropeptides B and W receptor 2)
- NPM1 (nucleophosmin 1)
- NPRL3 (NPR3 like, GATOR1 complex subunit)
- NR3C1 (nuclear receptor subfamily 3 group C member 1)
- NRG1 (neuregulin 1)
- OSBPL7 (oxysterol binding protein like 7)
- P2RY13 (purinergic receptor P2Y13)
- PATJ (PATJ crumbs cell polarity complex component)
- PCBD1 (pterin-4 alpha-carbinolamine dehydratase 1)
- PCNA (proliferating cell nuclear antigen)
- PCSK2 (proprotein convertase subtilisin/kexin type 2)
- PDE4DIP (phosphodiesterase 4D interacting protein)
- PHC1 (polyhomeotic homolog 1)
- PHKA1 (phosphorylase kinase regulatory subunit alpha 1)
- PMP22 (peripheral myelin protein 22)
- PPIA (peptidylprolyl isomerase A)
- PPP3R1 (protein phosphatase 3 regulatory subunit B, alpha)
- PRKCI (protein kinase C iota)
- PRNP (prion protein (Kanno blood group))
- PROM1 (prominin 1)
- PRPF18 (pre-mRNA processing factor 18)
- PRY (PTPN13 like Y-linked)
- PTPRF (protein tyrosine phosphatase receptor type F)
- QPCTL (glutaminyl-peptide cyclotransferase like)
- RPAIN (RPA interacting protein)
- SFRP1 (secreted frizzled related protein 1)
- SIGLEC8 (sialic acid binding Ig like lectin 8)
- SNX11 (sorting nexin 11)
- SPICE1 (spindle and centriole associated protein 1)
- STK17A (serine/threonine kinase 17a)
- TAPBPL (TAP binding protein like)
- TCP10L3 (t-complex 10 like 3 (pseudogene))
- TIMP3 (TIMP metallopeptidase inhibitor 3)
- TJAP1 (tight junction associated protein 1)
- UBR7 (ubiquitin protein ligase E3 component n-recognin 7)
- WNT6 (Wnt family member 6)
- WSB1 (WD repeat and SOCS box containing 1)
- YIPF1 (Yip1 domain family member 1)
- YME1L1 (YME1 like 1 ATPase)
- ZNF148 (zinc finger protein 148)
- ZNF821 (zinc finger protein 821)
- ZNF862 (zinc finger protein 862)

Down-regulated or lower (58):
- ARTN (artemin)
- KCTD14 (potassium channel tetramerization domain containing 14)
- PIN1P1 (peptidylprolyl cis/trans isomerase, NIMA-interacting 1 pseudogene 1)
- CDK1 (cyclin dependent kinase 1)
- ATP6V1F (ATPase H+ transporting V1 subunit F)
- ATXN7L1 (ataxin 7 like 1)
- TMEM267 (transmembrane protein 267)
- ADCY2 (adenylate cyclase 2)
- ADM (adrenomedullin)
- SKIC2 (SKI2 subunit of superkiller complex)
- FGFR2 (fibroblast growth factor receptor 2)
- COQ8A (coenzyme Q8A)
- ARFRP1 (ARF related protein 1)
- PRKAR1B (protein kinase cAMP-dependent type I regulatory subunit beta)
- DEPDC5 (DEP domain containing 5, GATOR1 subcomplex subunit)
- ACRV1 (acrosomal vesicle protein 1)
- AKR1C3 (aldo-keto reductase family 1 member C3)
- NAXD (NAD(P)HX dehydratase)
- BEND5 (BEN domain containing 5)
- GSDME (gasdermin E)
- CPS1-IT1 (CPS1 intronic transcript 1)
- ASIC2 (acid sensing ion channel subunit 2)
- C6orf62 (chromosome 6 open reading frame 62)
- PRKAR1A (protein kinase cAMP-dependent type I regulatory subunit alpha)
- EHD1 (EH domain containing 1)
- CD6 (CD6 molecule)
- ACSBG1 (acyl-CoA synthetase bubblegum family member 1)
- SRCAP (Snf2 related CREBBP activator protein)
- AP1M2 (adaptor related protein complex 1 subunit mu 2)
- ALDH18A1 (aldehyde dehydrogenase 18 family member A1)
- HCG4 (HLA complex group 4)
- BCL7A (BAF chromatin remodeling complex subunit BCL7A)
- COPZ2 (coat protein complex I subunit zeta 2)
- CACNB1 (calcium voltage-gated channel auxiliary subunit beta 1)
- E2F4 (E2F transcription factor 4)
- PPP2R3C (protein phosphatase 2 regulatory subunit B''gamma)
- CA12 (carbonic anhydrase 12)
- ESRRA (estrogen related receptor alpha)
- SLC30A10 (solute carrier family 30 member 10)
- CLCN7 (Cl-/H+ antiporter 7)
- EPB41L1 (erythrocyte membrane protein band 4.1 like 1)
- B4GALT3 (beta-1,4-galactosyltransferase 3)
- NOTCH1 (notch receptor 1)
- DEXI (Dexi homolog)
- ARMH3 (armadillo like helical domain containing 3)
- BTC (betacellulin)
- CAPRIN1 (cell cycle associated protein 1)
- ASPH (aspartate beta-hydroxylase)
- PUM2 (pumilio RNA binding family member 2)
- BUB1 (BUB1 mitotic checkpoint serine/threonine kinase)
- CLPP (caseinolytic mitochondrial matrix peptidase proteolytic subunit)
- CCL18 (C-C motif chemokine ligand 18)
- DSG2 (desmoglein 2)
- DSCR4 (Down syndrome critical region 4)
- SATB1 (SATB homeobox 1)
- CSH1 (chorionic somatomammotropin hormone 1)
- CPS1 (carbamoyl-phosphate synthase 1)
- SLC38A6 (solute carrier family 38 member 6)

Gene list: CPC002 HA1E 24H-w-13 hydrochloride-10.0
